Finasteride
Homo sapiens, Enrichr library LINCS L1000 Chem Pert Consensus Sigs

Set type: genes differentially expressed after treatment with a drug or compound
Resource: https://maayanlab.cloud/sigcom-lincs/#/Download

Up-regulated or higher (244):
SNX7, LGALS3BP, HOXC6, S100A11, HNRNPR, PIK3C2B, OXA1L, ABCA1, ADI1, MYBL1, USP21, AGPAT5, TWIST1, BASP1, C1QB, PRPF8, TIMP1, LAMB1, FBL, RERE, SNAP25, LGR4, RIN2, SLC20A1, BGN,
ANKRD10, POLR3E, PLXDC1, SFTPB, NIT1, HLA-DPB1, SORL1, PDZD2, SLC38A1, LMNB2, EGR2, COL1A1, NBPF10, SNRPE, GSE1, APMAP, TMEM176B, SUPT16H, ABCC4, NVL, LPL, CCZ1B, CDK1, CA12, RAB40B,
SFN, CPS1, SMARCC2, PSMB8, SEC16A, DGKD, MCM5, PAXIP1, MTUS1, PYGL, SPP1, PBK, INAVA, MCM7, AUH, KLHL41, SETDB1, UBAC1, SALL2, MMP2, COL16A1, SLC25A6, HLA-DQA1, EXPH5, NID2,
NUCKS1, KLK2, TM9SF3, ANKRD36, BRD3, FAM13A, HOXB6, STK26, RXRA, LRIG1, EPHX2, MUC5B, SUOX, GRSF1, SLC22A1, VEGFA, PAFAH1B1, TENT4A, IMPA2, MSMB, MAN2C1, TCTA, PLAC8, CCDC86, DDAH1,
ZBTB20, UBL3, GNMT, PTPRN2, HMG20B, CCNF, TENM1, ALOX15B, TSPAN12, PIK3R1, C4BPA, BACH2, POSTN, CTBP2, PTPN3, CP, DNM1L, RUFY3, TMEM164, TES, NCAPD3, TMEM158, NAV2, TGFBI, ATP8A1,
GABRP, COL3A1, PFKM, CAPRIN2, ATAT1, INPP5A, CIT, HIP1R, METTL3, FAM53B, STAP1, MYC, FASN, ZNF239, CD320, SCUBE2, IGFBP1, APOD, PRKDC, WDR6, PCF11, PBX3, TIMM13, CALCA, BAHCC1,
HOXB7, RRS1, IGFBP3, PTN, PLXNB2, FIS1, IKZF1, PRDX2, TIMM9, MB, ZNF22, CBX5, C2CD2, ACAD8, DEGS1, SPON2, CYP4B1, CHTOP, MEPCE, ZNF395, CPB1, TARDBP, ADO, NRIP1, CNPY3,
ARNT2, ABHD2, TOP2A, C1QA, PSMB5, BAZ2A, LGR5, TCF7L1, LAT2, FEN1, HNRNPA1, CREB1, CTBP1, RTN1, KLRK1, PNN, EXOSC10, CD8A, AUTS2, PAEP, CASD1, FGA, MRPS35, DDX11, ADGRE5,
AP5M1, SMCHD1, RTN2, KLK3, HOXB2, CSTF2T, EXT1, RNF115, PFN2, NDUFS2, NOTCH1, HOXA5, REPIN1, THSD7A, AKAP9, DTL, TACC2, ASS1, CDC20, UCP2, PPP1R14B, ERBB3, PTP4A3, DDX39A, KRAS,
CAMKK2, USP13, HOXC10, NEFH, RPL10, POLR3B, A2M, HNRNPH3, SFTPA2, FZD2, VPS51, MCM3, SLC26A2, NLGN4X, MYOF, MRPS2, BTBD3, NR2F6, CDC7

Down-regulated or lower (246):
S100P TYRP1 ELF1 UBXN7 GMFG CXCL12 MMP12 STOM MPO CSTB WFDC1 PROM1 ITGB1BP1 ELL2 TAL1 MALL ERAP2 ID4 NDEL1 YIPF5 B3GNT2 MYO5A ATP5MC3 DPP8 CORO1C
KLF4 CRIP1 KIF5C HOPX MAP7 ZNF91 REG1A ERG NSG1 DPEP1 ZNF430 FST SKAP2 RAC2 OLFM4 ACE2 ITM2A SNAPC1 PTP4A1 RGS20 MAGT1 AREG CNN1 ADM GABPB1
EHF DDIT4 TSC22D2 DKK1 FABP4 SLC31A2 FUT8 QPCT PPP1R15A S100A9 ADH1B SSR4 CXCL2 TRMT2B CAV1 ATRAID GABARAPL2 HEG1 REEP5 ATG3 MAFF GSTP1 ACKR3 TENT5C EIF5
CLC CARMIL1 DCUN1D4 PGAM1 MSMO1 ATF3 COX7B SERPINB1 TXNDC15 CDC42 DEFB4A TOX BAMBI MSX1 KIF3B BCL2A1 HAT1 RAB32 EBAG9 PTX3 IDS DMBT1 PRKCH HMOX1 VPS35
TACC1 PEG3 GNAS DKK3 PI3 ITGA6 GATA6 VOPP1 SST MYB YPEL5 RGCC SLC2A3 ACTA2 STX3 TNFAIP3 GALNT3 TIPARP FTH1 PHLDA1 ISG20 PTHLH MAB21L2 TNFAIP6 S100A12
BMP4 MYH11 WIPI1 FLNA TGFBR2 CFLAR IFITM1 CXCL6 HEXB DNAJB9 CD52 CLEC11A MMRN1 SLC7A11 MT1H EFEMP1 IDE AHCYL1 PLSCR4 DHRS9 SERPINE2 MYLK ESRP1 CXCL5 KRT20
HBEGF ALCAM SLC12A2 SLC6A14 SPRR3 GULP1 LXN PLK2 RALB SLC35A3 ZNF586 ADAT1 CD69 PRKD3 KLK8 SATB2 CARHSP1 KLK7 LCN2 CDKN1A KCTD12 MS4A3 COXFA4L2 TMEM59 SPINK2
OSTM1 AK4 SCAMP1 ARHGEF3 KLF6 KLF2 EDN3 SSR3 KLK10 HSPB1 ITGB6 ATP5PD PRKACB TSPAN5 MAP4K4 CPA3 S100A7 LDLR NEU1 SELE CEACAM1 NRN1 SEL1L3 DLK1 EREG
GSTA1 MGAM ITFG1 FOSB ADD3 PHACTR4 RRAS ELANE TPM4 PDZK1IP1 TRIM16 BPI TSPAN31 ALDH1A1 S100A8 FHL1 RAB11FIP1 HACD1 CDR2 FGFR3 CXCL3 PDK1 SPINT2 GSN IFI27
RNF167 HERPUD1 TF SHOC2 CXCL8 B4GALT4 CTSZ IL6ST GSTO1 MT1HL1 TNFSF10 RIPK2 DEFA4 PMAIP1 SNCA PLN PPP2R3C CASP7 CXCL1 ECM1 CEACAM6
